CPC001 HA1E 6H-zd 2079 hydrochloride-10.0
Homo sapiens, Enrichr library LINCS L1000 Chem Pert

Set type: genes differentially expressed after treatment with a drug or compound
Resource: https://clue.io/

Up-regulated or higher (104):
ITIH4 TM4SF1 ATP2B3 TG SRC AASS CCND2 TBC1D1 PGAM1 TANK ACAA2 CEP76 ARID4B DDX31 UBR7 TJAP1 WASHC3 ADGRG1 ALG8 PKLR KCND3 KLHL26 IGF1R DNAJB4 ATP2B1
FBXO7 CALY ITPR1 PCBD1 HUNK CDH3 YRDC NR0B2 NOS2 IDH3B SMYD3 PODXL ITCH PTMA COPS8 CDC14B RETSAT PDE4DIP LILRB3 KCNK5 POLR2I PRX MSX1 NRXN2 YME1L1
SERPINB13 ZNF83 LHCGR KIF22 NR4A2 NR0B1 CFLAR BCKDHB NR4A3 PPP1R14B MPP3 SPINK2 EXT1 WSB2 IGHM REEP4 SOD2 NOX4 TMEM230 RREB1 IDS KAZN OAT APMAP NPEPL1
CXCR5 DSP SOS2 PCNA WNT7A SEC63 PRPF18 TRAM2 RPA1 INTS9 RRAGA PTPN21 ELK4 CBLL1 ALDH7A1 ARF6 COPZ1 ENPP1 IPO9 HLA-DRA KDM4B ITGA2B BAHCC1 CPD NCR1
HUS1 ZNF821 RFX1 ITSN1

Down-regulated or lower (42):
- ADCY2 (adenylate cyclase 2)
- ADGRB1 (adhesion G protein-coupled receptor B1)
- AKR1C1 (aldo-keto reductase family 1 member C1)
- AMBN (ameloblastin)
- ARHGAP35 (Rho GTPase activating protein 35)
- ARID1A (AT-rich interaction domain 1A)
- ARID3B (AT-rich interaction domain 3B)
- ARMCX6 (armadillo repeat containing X-linked 6)
- ATG3 (autophagy related 3)
- ATP2B3 (ATPase plasma membrane Ca2+ transporting 3)
- BAHD1 (bromo adjacent homology domain containing 1)
- CACNB1 (calcium voltage-gated channel auxiliary subunit beta 1)
- CASKIN2 (CASK interacting protein 2)
- CD164 (CD164 molecule)
- CDK16 (cyclin dependent kinase 16)
- CEP83 (centrosomal protein 83)
- CEP85 (centrosomal protein 85)
- CIB2 (calcium and integrin binding family member 2)
- CPS1 (carbamoyl-phosphate synthase 1)
- CPS1-IT1 (CPS1 intronic transcript 1)
- CRHR1 (corticotropin releasing hormone receptor 1)
- DDX27 (DEAD-box helicase 27)
- DKK3 (dickkopf Wnt signaling pathway inhibitor 3)
- DPM3 (dolichyl-phosphate mannosyltransferase subunit 3, regulatory)
- DZANK1 (double zinc ribbon and ankyrin repeat domains 1)
- EDNRB (endothelin receptor type B)
- FAT1 (FAT atypical cadherin 1)
- FLT1 (fms related receptor tyrosine kinase 1)
- FMO2 (flavin containing dimethylaniline monoxygenase 2)
- GABRA4 (gamma-aminobutyric acid type A receptor subunit alpha4)
- GPATCH8 (G-patch domain containing 8)
- HADHB (hydroxyacyl-CoA dehydrogenase trifunctional multienzyme complex subunit beta)
- HCG4 (HLA complex group 4)
- HSD17B12 (hydroxysteroid 17-beta dehydrogenase 12)
- IFT81 (intraflagellar transport 81)
- KDM3A (lysine demethylase 3A)
- OGDH (oxoglutarate dehydrogenase)
- RALGDS (ral guanine nucleotide dissociation stimulator)
- RFC2 (replication factor C subunit 2)
- RMC1 (regulator of MON1-CCZ1)
- TMEM109 (transmembrane protein 109)
- WDR26 (WD repeat domain 26)
